Organism: Homo sapiens
Source: Enrichr library LINCS L1000 Chem Pert
Set type: genes differentially expressed after treatment with a drug or compound
Resource: https://clue.io/

Up-regulated or higher (17):
ARHGAP44, CA1, CAPG, CCL2, CD44, CELF2, DST, FGF9, FOSL1, GPM6B, HBEGF, IGKC, KLF6, MT1E, RGS1, SERPINE1, TMEM158

Down-regulated or lower (26):
ADD3, AGR2, AKR1C1, AKR1C2, AKR1C3, ATP1B1, BICC1, CDK1, CFI, CLEC2B, CPS1, CXCL5, DTL, GPX2, HMGN3, KYNU, LEF1, PGD, PSPH, SLC16A4, SLC25A46, SPINK1, TESC, TM4SF1, TOP2A,
UBE2C

Gene list: LJP009 A549 24H-sunitinib-10
